Set: NIPA2
Species: Homo sapiens
Database: Harmonizome dataset CM4AI KOLF21J CRISPRi Gene Perturbation Atlas
Description: non imprinted in Prader-Willi/Angelman syndrome 2. This gene encodes a possible magnesium transporter. This gene is located adjacent to the imprinted domain in the Prader-Willi syndrome deletion region of chromosome 15. Alternate splicing results in multiple transcript variants. Pseudogenes of this gene are found on chromosomes 3, 7 and 21.[provided by RefSeq, May 2010] (NCBI Entrez Gene Database, 81614)
Set type: gene perturbation
Association: gene-gene perturbation associations by differential expression of gene A following perturbation of gene B
Measurement: gene expression by RNA-seq

Increased expression (213):
CD1C, TLE6, PTPN22, NPIPA8, SPNS2, GREM1, TRPV5, TMIGD2, ARHGEF15, RORC, SLC52A1, ABCC3, CD5, FFAR4, PABPC1L2A, SULT6B1, TTC29, IHO1, ISLR2, NLRP7, GYS2, DCST1, LANCL2, LGSN, CA6,
PDZD9, TPPP, TENM4, SPAG6, NR4A3, TNFSF18, CDKN2B, GJB5, GJB3, MTTP, FOLR1, PLCH2, CXCL1, MRC1, GPI, LGALS2, ATG101, SPHK1, B3GNT9, CYP27B1, C8orf74, OR51L1, GUCY2F, BSX, SFTPB,
GADL1, BMP5, CSNK2A3, OR4D9, GLYAT, SERPINE1, ACKR5, GBP4, NIN, ROPN1B, C20orf202, SAG, UGT2B4, KHDC1L, RNF183, LRTM3, PCDHGA9, OTOS, LITAFD, FAM240C, LOC122526780, CTXND1, CPLANE2, ANKRD40CL, H3-5,
SQOR, IRAG2, SOX1, PGA3, ALB, TXLNB, LRRD1, CHADL, AKR7L, IZUMO3, SERPINA10, OR52A5, TRIM17, INHBB, NRN1, CDKN2A, CLSTN3, SPDYC, NPIPB9, ULBP3, PTP4A1, DNAI2, MEP1A, P2RY2, FGL1,
GAL3ST2, NOX1, DCAF7, HAVCR1, SPATA4, PAGE4, CLEC4C, MAB21L1, CCDC27, RETNLB, THTPA, LCNL1, CCDC154, CCL27, KCNK3, KCNK4, GAGE10, ZSCAN4, RBMXL2, EDN3, WNT7B, LYL1, AKR7A3, TMPPE, RIPK3,
DRC7, SLC17A4, SYCE1, GOLGA8J, CFP, SLC6A20, TAGAP, INSM1, ISL2, COL6A5, FSHR, ANTXRL, ZGLP1, SCNN1D, HTR1B, SPHKAP, CHST7, CD86, PRSS56, ASH1L, DBX2, NRBP2, PLGLB1, TGM3, PLGLB2,
SPNS3, DNAJB2, DCAF8L2, CYP2C19, POTEJ, TMEM45B, CHRM4, PLA2G1B, PRSS55, PITX1, TSSK1B, TECRL, ASCL5, PRG2, IL17F, SCLY, FOSB, HNRNPUL1, ZBTB17, RPL13A, LYSMD2, TBC1D4, KRT222, INHA, FCGR2A,
VSTM5, GIPR, HIGD1C, MAP7D1, SPINK1, NFE2, PRODH, PKLR, NCOA3, MYH10, HCN2, KDM2A, MIMS1, FOXH1, ZKSCAN8, MYDGF, CAV2, WBP2NL, CERS6, NSUN6, AUP1, SMAD1, SINHCAF, CDK5RAP1, GALNT12,
SLC16A7, SYT9, PYDC1, TMTC1, SLC7A7, TRIP10, ATE1, HDGFL2, AXL, C12orf42, SLC23A2, BCOR, SMCO4

Decreased expression (90):
TLE2, TCEAL1, KLK1, GSTP1, ZNF846, ADAM32, NPR2, LASP1, ACLY, SLC39A3, CCDC13, CCK, CHRNA3, VPS50, PCSK2, HLA-F, SLC2A14, TFF3, IFNGR2, APOBEC2, DPY19L2, DAP, NLRP2, ZNF404, SLC10A4,
FGF4, WNT4, BAAT, SFTPD, MID2, PON3, CD160, WEE2, SLC22A11, CKM, C17orf78, CERS3, RSPH10B2, NPIPB15, CCDC74B, BAIAP3, ZNF471, RBM24, BTNL8, CACFD1, GRIN1, KCNN4, DND1, SV2B, PPEF1,
DENND2D, POLR3D, ASB6, PRDM14, TOGARAM2, PSMA3, PRRT1, NPEPPS, NF2, SNRNP40, NIPA2, RAB2B, MCOLN1, ATF3, SH3BP4, ROBO2, NATD1, MAN1A2, NRL, MON1A, CDK5, JPT1, PPDPF, RAB13, SLC25A18,
RPAP2, GPRASP1, SNAP47, EID2B, NME2, B3GALT1, TRAIP, C1QTNF7, PIGO, LOC728743, RPS27L, TEF, LYSMD1, ULK3, KBTBD8
